Gene list: LJP006 MCF10A 24H-celastrol-1.11
Species: Homo sapiens
Database: Enrichr library LINCS L1000 Chem Pert
Set type: genes differentially expressed after treatment with a drug or compound
Resource: https://clue.io/

Up-regulated or higher (161):
ME1, BNIP3L, TALDO1, CES1, GULP1, CTSA, TSC22D3, PAPSS2, TYROBP, FTH1, EPHX1, AKR1C1, ABCB6, HMOX1, CLGN, GDF15, PCK2, SRGN, SQSTM1, POLD4, WDR45, FOLR1, NUCB2, CYP1B1, KCNJ2,
MLLT11, EFS, ADGRG1, CDKN1A, UCP2, YPEL5, SLC1A1, STAB1, AGA, SLC67A1, SCPEP1, ALDH3A1, AKR1B10, PBXIP1, ATP2B1, SCNN1A, GLRX, MAGED2, FCGBP, NTRK2, ABCC3, NUPR1, GPC4, VTCN1, BHLHE41,
ABHD4, GABARAPL1, ARMCX3, TSKU, MAP1B, G6PD, ATP9A, TXNRD1, PIR, HPSE, IDUA, SCGB1A1, CHRDL1, TPP1, H2AC6, PLCB1, LOC100129361, BLVRB, AKR1C3, PHGDH, PGD, GPX3, GATA3, TRIM16, SLC7A8,
ACOT13, IDS, HTATIP2, H2BC5, PROS1, ASS1, AKR1C2, ORAI3, AIF1, WIPI1, MME, LY96, LDOC1, AVPI1, BAMBI, MAN2B1, S100P, NIBAN1, DEFB1, KRT19, CYB5R1, CCL5, LAMP2, HSPB8, CDH1,
TRIM29, CLIC5, SFN, MUC1, DMBT1, APPBP2, P4HTM, TFPI, SLC7A7, CTSD, CLU, NRCAM, AGL, CLDN10, GPNMB, PLPP3, FZD7, GCLC, CBR3, EPS8, DDIT3, TGFBR3, SLC7A11, PRAF2, PLAAT3,
GCLM, IDH1, CHAC1, APOD, ARMCX6, NQO1, ALDH3B2, NOL3, ADGRG2, PTN, ABCG1, LGALS3, NMRK1, CRYAB, CFD, CCPG1, SH3BP5, H2BC12, PROM1, UCHL1, ASNS, CD55, VWF, GBA1LP, MMP7,
CD163, JAG1, MDK, MCUR1, TPD52L1, LARP6, GPX2, VWA5A, TENT5A, SCRG1, GPRC5B

Down-regulated or lower (103):
ADCY1, PLK1, HNRNPDL, DLGAP5, MCM2, SUV39H1, NOLC1, ESPL1, RACGAP1, CYCS, MKI67, RFC3, POLE2, CALD1, SRM, NETO2, CENPA, TUBB4B, CEP55, TPX2, BIRC5, DBF4, RRM1, AURKB, BCLAF1,
LIG1, LMNB2, PRC1, CD200, RRM2, SET, FOXM1, FEN1, IMPDH2, AEBP1, PTTG1, CCNF, TRIP13, FGFR3, SEPTIN11, EFEMP1, COL10A1, KIF18B, CDC25A, SRSF6, GINS2, MCM5, BUB1, UBE2C, KIF4A,
GBP1, SERPINB2, CCL20, YWHAE, DHFR, CCNA2, MCM10, NEK2, TACC3, LUM, H4C3, MYBL2, LMNB1, CHD7, CCN1, AREG, STMN1, MCM7, CDK1, LIMA1, NOP56, NET1, IFRD2, MCM4, KIF20A,
BOP1, SKP2, AMD1, DONSON, GTSE1, TOP2A, CEACAM1, DCK, FANCI, TDP1, ADRB2, CENPF, MYBL1, MCM6, EIF2S1, AURKA, MELK, PNN, CDC20, RANBP1, MARCKSL1, NRIP1, RFC2, CDC6, PA2G4,
EREG, PAFAH1B3, MICAL2
